DYRK1B
Homo sapiens, Harmonizome dataset LINCS L1000 CMAP CRISPR Knockout Consensus Signatures

dual-specificity tyrosine-(Y)-phosphorylation regulated kinase 1B. This gene encodes a member of a family of nuclear-localized protein kinases. The encoded protein participates in the regulation of the cell cycle. Expression of this gene may be altered in tumor cells, and mutations in this gene were found to cause abdominal obesity-metabolic syndrome 3. Alternative splicing results in multiple transcript variants. [provided by RefSeq, Jun 2014] (NCBI Entrez Gene Database, 9149)

Link: https://ncbi.nlm.nih.gov/gene/9149
Set type: gene perturbation
Association: gene-gene associations by differential expression of gene A following perturbation of gene B
Measurement: gene expression by L1000 assay

Increased expression (250):
FGFR3, FIS1, HPGD, SELENOP, ENPP2, ECI2, FASN, PCK1, PLAT, GATM, PSMD10, CXCL14, DLGAP5, SRC, SLC2A4RG, DCXR, TFF3, SLC4A4, HMGB2, PBX1, HADHA, DCK, PRKDC, ACSL5, OLFM1,
SUB1, FAM3C, FBN2, SERPINI1, PRDX2, LBR, TOP2A, ADH1C, C1QTNF3, MMP12, FXYD6, CLCA1, AXL, POLE2, IMPA2, SIVA1, THAP12, TNC, CDCA4, SCD, ADAM28, COPS4, BIRC5, RGS1, PRC1,
DNASE1L3, RPA3, PPA2, CEL, EPHB2, PSIP1, CCNF, HPF1, CHEK2, DUT, TMX1, CCNA2, RNASE1, ADAMDEC1, TMEM14A, HOXA5, LGALS13, ARL3, MAP2K6, FOXF1, NCAPD3, KRT20, NUCKS1, ACKR3, ENO2,
ICMT, HMGB1, MDFIC, FCGBP, SPRY2, SLC37A4, PTPRD, SERPINB6, SKP1, GLO1, MED22, NR3C2, COMMD10, GGH, KIF20A, GCK, ADORA2B, P2RY14, TRMT5, ACAT2, CLDND1, DHRS11, SPON1, NEK4, ALDOC,
MTHFD1, GCA, TCFL5, CDH1, CSE1L, TDP1, CFH, SEC23A, UGT2B17, HMGN2, LIG1, RANBP1, LRBA, VBP1, PER3, THYN1, DCUN1D4, ANKS1B, DEK, SPINT2, GCLC, MCM5, SEPTIN10, MAD2L1, DPY19L4,
RBX1, REG3A, PDLIM1, HAT1, TFDP1, FMO5, VCAM1, PBK, BCL11A, UBR7, NUP107, CDKN3, CPVL, SEMA3C, TPX2, TIMP3, BNIP3L, TFPI, PPP3CB, NUSAP1, ASH2L, TMPO, LYPLA1, ANP32E, KRT8,
AKR7A2, CXCL9, ANOS1, CYB5A, GINS1, XPO7, LANCL1, LTBP1, SLC26A3, ADCY3, ARPC1A, PRIM1, RHOA, PLAGL1, CNTNAP2, PIGN, RBBP4, RAPGEFL1, XPO1, NEMP1, PLPBP, SDC1, DCPH1, CTSK, FCGRT,
COMMD8, CKS1B, TSPAN6, CYFIP1, GSTO1, PDGFRL, SLIT2, SELENOW, SRSF1, GMNN, MEX3D, RPA1, FABP1, NUP37, RCN2, CDK1, TMEM38B, SPARCL1, KIFAP3, RAB20, ANXA6, GPX2, NSL1, SNRPB, FOXM1,
HMGN1, APOBEC3B, LTA4H, MEP1A, IL7, RAB38, CSTF3, GET1, PEX2, KIF4A, GUCY1B1, UTP18, ENO1, ABCG2, ACE2, S100A2, IGSF6, MAT2B, HMGB3, SUZ12, HMMR, KCNN4, CHN1, TMEM14B, NF1,
LSM2, ASF1B, CASP1, KDELR2, TIA1, CLIC2, CBX3, POLA1, MCM6, PCGF2, SKIC8, BUB1, CELSR1, GPA33, SREBF1, BDH1, SPART, MLEC, UBL3, NEK2, TBX3, ERLIN2, TRRAP, HOXA11, SPINK4

Decreased expression (247):
CHAC1, HSPA1A, CDKN1A, LCN2, CRYAB, H2BC5, EGR1, HS2ST1, TFPI2, H2BC12, SERPINB2, ASS1, KLK11, MMP1, GADD45A, H2AC6, SLPI, H1-2, KRT14, MT1X, SSBP2, ZMAT3, ZNF91, S100A8, KLK10,
GABRP, G0S2, ECM1, VNN1, PDZK1IP1, CXCL1, RND3, HSPA6, S100P, HMOX1, CRISP3, TIPARP, RRAGD, MVP, RFTN1, ANXA1, S100A12, CXCL8, STC2, IER5, PLAAT3, TM4SF1, TPD52L1, BIK, S100A11,
SLC2A6, DDIT3, LTF, CEMIP, MAGEA3, ASNS, SGK1, DKK1, SCG5, FGG, RGS4, CCN2, MMP7, MAP1LC3B, CX3CR1, AMOTL2, QPRT, NEU1, IPO13, CHIC2, MFAP3L, SLC31A2, S100A9, MID1IP1, CCL20,
INPP4B, DEFB1, APOD, IL32, BTG2, SLC12A8, PLK2, FHL2, LY96, PMAIP1, NUPR1, MX1, TIMP1, ATF3, POU2AF1, PROM1, ETFB, PPP1R15A, HDAC9, INHBE, DNAJB1, IFI6, RPS27L, POLDIP2, CEBPB,
CD55, KLHL24, BTG1, UPP1, TIMM22, SPR, CYP1B1, CITED2, H2BC9, NCF1C, SPATA20, GNG5, SLC6A14, NIBAN1, TAX1BP3, MAGEA12, CTSA, SQSTM1, H2BC21, PCDH9, CEBPG, AKR1B1, ALOX5, UCP2, TCTA,
IL1B, TGFA, IRF7, FTH1, RABGGTB, THBS2, RRAGC, NEAT1, MZB1, MT1G, VTCN1, PTK2B, CXCL5, KYNU, SERPINE1, MKNK2, GBA1LP, PERP, VGLL4, TNFSF9, TUBA4A, SLC38A1, QPCT, NEFM, PLBD1,
ZIC1, SOX4, MT1HL1, NUDT9, MNT, LCK, MT1F, CD37, MT1H, ACSL1, AKAP8L, ANKRD11, OSBPL9, MICB, TNFRSF10B, KRT15, CLCN7, ATF4, DUSP10, CCDC69, MLLT11, PSAP, LUM, SPOCK1, ISG15,
LARP6, INHBA, SLC3A2, HACD1, HOMER3, NRCAM, GNG11, DLK1, TUFT1, RELB, GSTP1, GARS1, BID, CLDN1, SH3GLB1, TENT5A, MEN1, FADS3, FDXR, PSMB8, GLRX, FGB, FCN1, MACO1, TAP1,
HTRA1, SLC35D1, GAB2, IL24, TARS1, PKD1P1, FN1, BLNK, ERP44, KLK5, FOXO1, TRIM22, CARHSP1, MBNL2, DHRS2, GDF15, ZNF706, DMTF1, LARP1, EIF2AK3, INAVA, WDR45, SEPHS2, CYB5R1, GULP1,
NRBF2, ATP6V0B, STK38, RAP1GAP2, ERCC5, BEX4, GOT1, FOLR1, MXRA7, SLCO3A1, UBE2L6, CHMP4A, GALNT14, PARP8, TNFRSF12A, SLC18A1, RUNX1, CDIPT, CTBS, SP100, PIEZO1, CTH
